MXRA5
Homo sapiens, Harmonizome dataset LINCS L1000 CMAP CRISPR Knockout Consensus Signatures

matrix-remodelling associated 5. This gene encodes one of the matrix-remodelling associated proteins. This protein contains 7 leucine-rich repeats and 12 immunoglobulin-like C2-type domains related to perlecan. This gene has a pseudogene on chromosome Y. [provided by RefSeq, Mar 2010] (NCBI Entrez Gene Database, 25878)

Link: https://ncbi.nlm.nih.gov/gene/25878
Set type: gene perturbation
Association: gene-gene associations by differential expression of gene A following perturbation of gene B
Measurement: gene expression by L1000 assay

Increased expression (249):
S100A9, S100A7, PI3, CXCL8, S100A8, S100A2, CSTA, DEFB1, SLPI, AKR1B10, CLTB, FAM162A, ANXA1, CLEC2B, TMEM45A, SPRR1B, BTG3, CA12, BCL2A1, SPRR2B, LOX, FABP5, SPRR3, STEAP1, CXCL14,
TXNDC9, PDCD10, KRT6A, AK4, RALB, SPRR1A, SLC16A1, F2RL1, LY96, CXCL13, HILPDA, DYNLT1, TMEM126B, COX7B, DNAJA3, CYB5A, TTC1, SAR1B, RARRES2, MPHOSPH6, EVI2A, TFRC, TIMM22, CFI, RPA3,
KRT17, GSTO1, NDUFB5, HINT1, KLK7, KLK10, RPS27L, PLS3, COMMD10, MMD, TNFSF10, IL1RN, SELL, PCLAF, CXCL10, RPP40, LTF, MAL, RHCG, CYB5R4, PPA1, IFI27, TIMM8B, KRT14, CA2,
NSA2, CLNS1A, PSMD10, KRT6B, LSM1, IL1R2, CRIPT, ARG1, DEFB4A, ANXA3, SLC25A46, CKS2, MAT2B, ATP6V1D, APOBEC3A, RAB5IF, DNAJB9, DOK5, PSMA5, KRT5, EEF1E1, ATP5F1C, NDUFB3, SELENOT, ATOX1,
MRPL18, YIPF5, SRPRB, GSTM3, UCHL1, SERPINB4, NHS, LYRM4, SKIC8, GJA1, GNG11, MNAT1, ADM, SERPINB3, EIF5A, MICA, SULT1C2, PTGER3, SLIRP, LY6D, RIDA, DRC9, CALML3, HIGD1A, CXADR,
COMMD8, PGAM1, SERPINB5, COMMD3, CD48, MAGEA3, DDIT3, JPT1, GGH, NXT2, MRPL22, DMTF1, PMEL, UQCR11, PNO1, CRCT1, RPS5, ALDOA, POLB, RPL26L1, ZNHIT3, DKK1, PPIF, SNX3, RPL36,
CYTIP, LUM, SKP1, UQCRQ, COPS2, PLOD2, PPBP, CD59, MREG, LXN, CD69, CNN3, GOLT1B, MMP9, NMB, CREM, HDDC2, MRPL39, GPX1, SPINK1, REEP5, KRT10, CSRP2, DSP, TYRP1,
TM4SF4, SERPINB1, MMP11, NQO2, NIT2, TMEM14A, S100A12, MDFIC, H2AC6, ASPH, MUC5AC, SELENOW, MT2A, ISG20, TUBB2A, EFEMP1, FKBP11, BET1, POLE2, MRPS22, GCA, EAPP, KRT23, LGALS2, KRT16,
AP3S1, MOCS2, BCAT1, MRPS33, CCK, KLK8, TFPI, CGRRF1, SLC6A8, GPR137B, RBX1, PMAIP1, CASP4, ECI2, PSMA7, SLC25A14, LYZ, TMEM59, ANXA10, NPM1, FCGR3B, CEACAM1, ADH5, RPL35A, IVL,
RSL24D1, GMFB, CHMP2B, MME, TAGLN2, NME1, PSMA6, DSG3, PRDX6, FGA, CD53, COX7A2, PSMB3, AIM2, ICAM3, RPS14P3, UBE2E3, EAF2, GATM, PLPPR4, BBOX1, NNMT, PITX1, MXI1

Decreased expression (249):
SSBP2, MAP7, NFATC3, AGR2, DLK1, PRUNE2, APOD, CLDN3, DPYSL2, KAZN, TM9SF3, ARID1A, MYH11, APLP2, LAMP1, TCTA, IRS2, ADCY9, CDC42EP3, TLE4, MAGED1, PBX3, DYNLL1, RHOBTB3, MYO5C,
XYLT1, RBPMS, MX1, PLPP3, PAN2, SPRED2, INPP5A, SIDT2, GALNT7, SLC39A8, CYP1B1, SORL1, PCSK1, KANK2, MSLN, CHGB, DIXDC1, OSR2, ZMIZ1, NID1, CREB3L2, TPSAB1, SERINC5, CDC20, TOB2,
GAREM1, GATAD2A, EXPH5, SYT1, COL4A3, MAP3K5, RRBP1, ATP8A1, NAV2, ELF5, LGALS1, PRKAR1A, FUS, PROM1, PACSIN2, PLXNB2, HIP1, PRKDC, ITGA8, ZFP36L1, DCLK1, EFNB2, DEGS1, IRS1, NDNF,
ALCAM, SORBS2, CCN2, PDXDC1, HGSNAT, SYNM, SYNE1, MBD1, ABHD2, SPAG1, PID1, GALC, GNA14, SLC7A5, ATP2A2, CHD8, HIRA, TSPYL5, TACC2, CCDC47, CIT, ARHGEF40, ZBTB16, NTRK2, CTBP2,
ZDHHC11, H1-0, MAOA, NBPF10, CDS1, PTPRN2, TLK2, CLIP2, SCG5, MAZ, SMARCC2, RET, MFHAS1, IFI44L, ERMP1, SCRIB, MYO1D, RPS6KA2, NPIPB3, C1orf56, SOBP, HOXC6, NEFH, KCND3, RAD21,
PEG10, CPB1, KCTD12, GNAQ, PACSIN3, NFASC, SVIL, AQP1, SRPRA, RCAN2, SCGB1A1, SNX1, VAMP1, RTN1, STK26, NLGN4X, NUCB1, COL14A1, BSCL2, ABCA2, RAP2A, NOVA1, HYOU1, USP7, ENG,
UPF3A, TBL1X, RNF167, MPRIP, PHF1, IRAK1, HNRNPA2B1, MLPH, LMNB2, ARHGEF7, MED13L, COL4A6, CCNA2, ANKRD10, NELL1, AGTR1, RNF19B, RAD23B, TUBGCP3, ACSL1, MAP1B, CBX5, SLC26A2, DPT, SFRP1,
SUN1, INAVA, QPRT, COG7, KDR, TXLNA, ACO2, DDAH1, AHR, SLIT2, TBX3, NFIB, CHD4, GRIA2, NOTCH2, RETREG2, NBEA, HDLBP, PTK2, PCP4, EFHD2, DNAJC12, TRRAP, PLAT, NR4A2,
HNRNPA3, PLXND1, PEG3, GPSM2, PLXNA2, BASP1, PCDH9, GUSB, ARHGAP6, NUMA1, TOX3, MYB, SLC24A3, CASP10, ESRP2, NUCKS1, MUC4, ELAPOR1, ARIH1, JMJD1C, TXNIP, ABAT, BAX, ECPAS, NEAT1,
SEPTIN9, IRX5, NCOR1, SPRY2, PTP4A2, MTMR3, HNRNPR, RYBP, PLCB3, SRPX, PAFAH1B1, TCIM, NKX2-1, KIF3A, GNA11, FANCL, NEBL, PELI1, IFT74, TMX4, EIF3B, CPE, SNRNP200, SPOCK1
